BRD-K33272502_DG-041_HA1E_6.0_h_40.0_um
Homo sapiens, Harmonizome dataset LINCS L1000 CMAP Signatures of Differentially Expressed Genes for Small Molecules

Set type: small molecule perturbation
Association: gene-small molecule associations by differential expression of gene following small molecule perturbation
Measurement: gene expression by L1000 assay

Increased expression (129):
- 1060P11.3
- AARS1 (alanyl-tRNA synthetase 1)
- ARHGEF2 (Rho/Rac guanine nucleotide exchange factor 2)
- ASNS (asparagine synthetase (glutamine-hydrolyzing))
- ASS1 (argininosuccinate synthase 1)
- ATF3 (activating transcription factor 3)
- ATF4 (activating transcription factor 4)
- ATP2B1 (ATPase plasma membrane Ca2+ transporting 1)
- BET1 (Bet1 golgi vesicular membrane trafficking protein)
- BTG1 (BTG anti-proliferation factor 1)
- CANX (calnexin)
- CARS1 (cysteinyl-tRNA synthetase 1)
- CBS (cystathionine beta-synthase)
- CCNB1IP1 (cyclin B1 interacting protein 1)
- CD55 (CD55 molecule (Cromer blood group))
- CDKN1A (cyclin dependent kinase inhibitor 1A)
- CEBPB (CCAAT enhancer binding protein beta)
- CEBPG (CCAAT enhancer binding protein gamma)
- CHIC2 (cysteine rich hydrophobic domain 2)
- COG5 (component of oligomeric golgi complex 5)
- CTH (cystathionine gamma-lyase)
- CXCL2 (C-X-C motif chemokine ligand 2)
- CXCL3 (C-X-C motif chemokine ligand 3)
- CXCL8 (C-X-C motif chemokine ligand 8)
- DDIT3 (DNA damage inducible transcript 3)
- DDIT4 (DNA damage inducible transcript 4)
- DERL2 (derlin 2)
- DNAJB9 (DnaJ heat shock protein family (Hsp40) member B9)
- DNAJC10 (DnaJ heat shock protein family (Hsp40) member C10)
- DUSP1 (dual specificity phosphatase 1)
- DUSP6 (dual specificity phosphatase 6)
- EIF1 (eukaryotic translation initiation factor 1)
- EIF2AK3 (eukaryotic translation initiation factor 2 alpha kinase 3)
- EIF2S2 (eukaryotic translation initiation factor 2 subunit beta)
- EPRS1 (glutamyl-prolyl-tRNA synthetase 1)
- FICD (FIC domain protein adenylyltransferase)
- FKBP11 (FKBP prolyl isomerase 11)
- FPR1 (formyl peptide receptor 1)
- GADD45A (growth arrest and DNA damage inducible alpha)
- GARS1 (glycyl-tRNA synthetase 1)
- GCLC (glutamate-cysteine ligase catalytic subunit)
- GDF15 (growth differentiation factor 15)
- GFPT1 (glutamine--fructose-6-phosphate transaminase 1)
- GLRX (glutaredoxin)
- GOLT1B (golgi transport 1B)
- GTPBP2 (GTP binding protein 2)
- HAX1 (HCLS1 associated protein X-1)
- HERPUD1 (homocysteine inducible ER protein with ubiquitin like domain 1)
- HK2 (hexokinase 2)
- HLA-DQA1 (major histocompatibility complex, class II, DQ alpha 1)
- HMOX1 (heme oxygenase 1)
- HSPA13 (heat shock protein family A (Hsp70) member 13)
- HSPA1A (heat shock protein family A (Hsp70) member 1A)
- HSPA5 (heat shock protein family A (Hsp70) member 5)
- HSPA6 (heat shock protein family A (Hsp70) member 6)
- HYOU1 (hypoxia up-regulated 1)
- IARS1 (isoleucyl-tRNA synthetase 1)
- IER3 (immediate early response 3)
- IFRD1 (interferon related developmental regulator 1)
- INHBE (inhibin subunit beta E)
- ISG20 (interferon stimulated exonuclease gene 20)
- KLF4 (KLF transcription factor 4)
- LRRC59 (leucine rich repeat containing 59)
- LRRC8D (leucine rich repeat containing 8 VRAC subunit D)
- MAFF (MAF bZIP transcription factor F)
- MAP1LC3B (microtubule associated protein 1 light chain 3 beta)
- MARS1 (methionyl-tRNA synthetase 1)
- MBNL2 (muscleblind like splicing regulator 2)
- MCL1 (MCL1 apoptosis regulator, BCL2 family member)
- MICAL2 (microtubule associated monooxygenase, calponin and LIM domain containing 2)
- MOCOS (molybdenum cofactor sulfurase)
- MTHFD2 (methylenetetrahydrofolate dehydrogenase (NADP+ dependent) 2, methenyltetrahydrofolate cyclohydrolase)
- MYC (MYC proto-oncogene, bHLH transcription factor)
- NAMPT (nicotinamide phosphoribosyltransferase)
- NEAT1 (nuclear paraspeckle assembly transcript 1)
- NFIL3 (nuclear factor, interleukin 3 regulated)
- NIBAN1 (niban apoptosis regulator 1)
- NPC1 (NPC intracellular cholesterol transporter 1)
- NUPR1 (nuclear protein 1, transcriptional regulator)
- ODC1 (ornithine decarboxylase 1)
- PCK2 (phosphoenolpyruvate carboxykinase 2, mitochondrial)
- PER1 (period circadian regulator 1)
- PGM3 (phosphoglucomutase 3)
- PHGDH (phosphoglycerate dehydrogenase)
- PHLDA1 (pleckstrin homology like domain family A member 1)
- PMAIP1 (phorbol-12-myristate-13-acetate-induced protein 1)
- PPP1R15A (protein phosphatase 1 regulatory subunit 15A)
- PSAT1 (phosphoserine aminotransferase 1)
- PYCR1 (pyrroline-5-carboxylate reductase 1)
- RABGGTB (Rab geranylgeranyltransferase subunit beta)
- RCAN1 (regulator of calcineurin 1)
- RELB (RELB proto-oncogene, NF-kB subunit)
- RIOK3 (RIO kinase 3)
- RNMT (RNA guanine-7 methyltransferase)
- SARS1 (seryl-tRNA synthetase 1)
- SAT1 (spermidine/spermine N1-acetyltransferase 1)
- SDF2L1 (stromal cell derived factor 2 like 1)
- SEC24D (SEC24 homolog D, COPII component)
- SEC61B (SEC61 translocon subunit beta)
- SERP1 (stress associated endoplasmic reticulum protein 1)
- SHMT2 (serine hydroxymethyltransferase 2)
- SLC1A4 (solute carrier family 1 member 4)
- SLC1A5 (solute carrier family 1 member 5)
- SLC25A14 (solute carrier family 25 member 14)
- SLC33A1 (solute carrier family 33 member 1)
- SLC38A1 (solute carrier family 38 member 1)
- SLC3A2 (solute carrier family 3 member 2)
- SLC7A11 (solute carrier family 7 member 11)
- SNHG32 (small nucleolar RNA host gene 32)
- SNX11 (sorting nexin 11)
- SSR3 (signal sequence receptor subunit 3)
- STC2 (stanniocalcin 2)
- TARS1 (threonyl-tRNA synthetase 1)
- TIPARP (TCDD inducible poly(ADP-ribose) polymerase)
- TMEM39A (transmembrane protein 39A)
- TNFRSF10B (TNF receptor superfamily member 10b)
- TRIB3 (tribbles pseudokinase 3)
- TSC22D3 (TSC22 domain family member 3)
- TXNRD1 (thioredoxin reductase 1)
- UAP1 (UDP-N-acetylglucosamine pyrophosphorylase 1)
- UFM1 (ubiquitin fold modifier 1)
- UGDH (UDP-glucose 6-dehydrogenase)
- VEGFA (vascular endothelial growth factor A)
- WARS1 (tryptophanyl-tRNA synthetase 1)
- WIPI1 (WD repeat domain, phosphoinositide interacting 1)
- XBP1 (X-box binding protein 1)
- XPOT (exportin for tRNA)
- YARS1 (tyrosyl-tRNA synthetase 1)
- YTHDF1 (YTH N6-methyladenosine RNA binding protein F1)

Decreased expression (55):
ADA, AHNAK2, ATF5, B3GNT1, BHLHE41, CASP6, CAST, CCL8, CCND1, CCNF, CD59, CDC25B, CELSR2, CLEC2B, CLIC3, CTSZ, DDX17, DEFB1, DKK3, DPYSL3, DUSP22, ENPP2, ESPL1, FBLN1, FKBP1B,
FZD7, GTSE1, HEG1, HMGB1, HOXA10, HOXA5, HOXC6, ID2, IFIT1, INTS8, JADE2, MACROH2A1, MAF, MMP10, MXRA5, PBX1, PBX3, PLK1, POLR2L, PRSS23, SDC1, SLC5A3, SOX4, SPRR1A, SYNPO,
TGM2, TPST2, WNT5A, ZCCHC24, ZMYM3
